Gene list: GSE57871 1 V 12 VORINOSTAT HUMAN (part 1 of 2)
Species: Homo sapiens
Database: Enrichr library RummaGEO DrugPerturbations 2025
Study: GSE57871
Set type: genes differentially expressed after treatment with a drug or compound
Resource: https://rummageo.com/

Up-regulated or higher (1741):
GAST, PMEPA1, HEYL, HS2ST1, MAPKBP1, SPHK1, B4GALT1, HACE1, RASSF4, FRY, FAM167A, BCL10, AGFG2, EPAS1, CDKN2D, PGPEP1, AMN1, SPTB, JPT1, ERO1B, LGALSL, CYP26B1, LRRC20, RAB31, REEP2,
SDF2, RASA4, ANKRD35, GALK2, DISP2, ETV4, LIPG, EME1, YKT6, PLPPR2, ADCK5, RMI2, CLDND1, NDRG4, DACH2, STX11, PGC, CCDC80, TBC1D7, LRRC15, ATP6V0A1, CDKN1C, TPM3, KATNAL1, RNF121,
TCP11, RNF11, AZIN2, GPS2, SNTA1, EML2, SRXN1, PAG1, FHIP1B, CDS2, ERCC1, GNA14, FAM220A, FAM219A, PLPP1, FBXO16, UPP1, HOXA1, FAM149B1, SYT5, VWA3B, BRDT, PRPF18, HMGA1, HMGCL,
GJA3, SPATA17, TMED2, TMEM45A, SNAI2, HES2, NUMB, RRAGC, UNC119, TLE5, NECTIN2, BRIP1, RALB, VASP, UBTD1, CHMP2A, ATP5MC3, ACSL1, MYZAP, PPM1J, RELL2, REEP1, LYPLA2, SHOC2, PRR15,
ORAI2, PCYT2, RHCE, OSTF1, EHHADH, FHIP1A, EIF5A2, CCSER2, MAPRE2, RASSF8, OASL, GFPT1, PAQR4, PPM1K, CTSD, MOXD1, CAMTA2, GNAL, SELENOM, DNAAF11, RABGAP1L, EPS15L1, FA2H, ARG2, NOTCH2NLB,
FAM117B, GCHFR, SLC49A4, MAPRE3, ORAI1, KIF5C, ACTR10, SRGN, MAGT1, RGS9BP, MAL2, JAK1, SBF2, ITPRIP, RALGAPA1, CYSTM1, UBL3, SLC25A20, PGM2L1, TKFC, CACHD1, MARK4, RNF26, CITED4, MAP3K3,
DHDH, ALDOC, IGF2R, CYSRT1, SNCG, UBASH3B, SLC8A2, MYL12A, MUC3B, PTGER4, FOLR2, MCAM, PRKCD, TMCO1, ANXA9, AAMDC, KIF5A, ZNF385B, ZC2HC1A, PAQR5, GLCE, SNX1, SLC41A3, DCAF10, CLASP1,
SKAP2, ZFYVE28, LDLR, SMPD1, PARG, PIWIL2, SRFBP1, CCNK, UBE2A, RTN4IP1, GFM2, KREMEN1, SIPA1, EFHC1, SMAP2, PTHLH, IQCK, PTK2B, MVB12A, SPTLC2, PRAME, DKK1, PIGF, KHK, CBL,
LGMN, PLTP, SNAPC3, HLA-DMB, SNAI1, HADHB, GPATCH11, DMBT1, PLLP, CDA, FOS, OTUD7A, TRAPPC6B, AMZ2, NTN1, ZNF775, NES, PTGES2, HPCAL1, USP8, MATCAP1, IL34, ZYG11B, CALR, ULBP2,
MEIS3, PSMB8, TRMT112, AKT3, NCAM1, SLC26A6, PSMB7, EGR1, KBTBD8, NAPSA, RAB37, EPB41L2, AFF1, NR3C2, TSC22D1, SERAC1, IRF6, TANGO2, KCNK3, IFT172, MICALL1, HDAC11, FAM3C, KMT5C, BMAL1,
ADGRB2, CALU, CXCL17, PHOSPHO1, ASPHD2, RAB36, KALRN, PLP1, FRMD6, KLHDC2, GDE1, NECAP1, C14orf119, RRM2B, ELOVL3, PRKCSH, NME7, TUBA4A, GRHL3, ZFP36, CFAP43, SNPH, PELO, DNAJC5, RDX,
SHC1, CCNYL1, ZFAND5, NBEA, MTFR1L, SLC16A3, SMIM14, GAS6, LY96, NEURL1B, DACT3, CFAP119, ALG10B, MGAT5, BBS12, BCAS4, CDR2L, IGSF3, OAZ2, BORCS5, SIRT2, LMNA, MYLIP, CREG1, EPPK1,
ERN1, TIAM2, CLEC16A, SMIM10L2B, FAF2, TTC9C, CCDC47, WDR44, DMAP1, MBOAT7, TMOD2, DAPK2, LARP6, RNF215, ARL15, EPB41L1, AKIRIN2, GUSB, ORMDL3, COL1A1, PDLIM3, MMD, GOLGA8B, IFIT1, RPS6KC1,
STARD10, BIRC3, CCDC92, GRIPAP1, ATP23, SEMA3F, PDK3, ATP6V1B2, BTBD2, CELSR2, COX7A2L, DCTN3, TP53INP1, RFX3, MAPK8IP2, GALNT10, SERINC2, PRIM2, MMP15, SWI5, PPP2R5C, SLC27A1, SMARCA1, TMEM59, SYT7,
BTG1, CD68, SCAP, TNFRSF11A, GDI1, EPHB6, PIERCE1, SSMEM1, ANKRD42, DENND4A, TBC1D23, PTH2, ALKBH6, MVP, CEP89, SERINC1, TMEM59L, LAMTOR3, KDELR2, PHKG2, RNF128, MSH5, AGPAT4, CSRP1, RNF24,
NUCB2, CTSH, ABTB2, HDAC3, BIN2, REEP6, YIF1B, FANK1, OTOF, CARMIL2, VDAC1, PMEL, RCAN1, ABCG2, MIF4GD, KIAA0040, TSG101, UVSSA, CLCN5, C12orf75, MAP2K1, ABHD2, TSNAXIP1, PPY, ISCA2,
ERG28, SEMA4G, MYORG, ASF1B, EPB41L5, SLC12A6, BHMT, EPHB3, NATD1, GABARAPL1, MAN2B1, ARHGAP9, CNTNAP2, RHOF, DMTF1, STAT2, POMT2, SYS1, IER2, CCDC32, WDR7, EIF2B3, DPY19L1, TSNAX, ARID3A,
BBS2, ASB8, VMP1, TMEM41B, AQP3, HYAL3, LCMT1, SORBS1, CHORDC1, SHTN1, CCDC40, FYN, DCX, DPCD, BAK1, NUCB1, RTN2, GALM, KLLN, SCML1, ARMC9, SPIRE2, RHOC, CRISPLD2, ELL2,
UBL7, FAM222A, SUN2, CDK19, ALDH4A1, ADAM15, SLITRK6, DAAM1, SPTBN4, FCHSD1, ANKRD13A, FST, METAP2, GDAP1, GSTM2, CDON, NPHP1, NKD2, ITGA5, SPAG9, PIBF1, ARMH4, ITPKA, NBPF3, CALHM3,
CAPSL, CALHM5, EXT1, CEP57L1, ASCC2, RBKS, PLEKHG6, ENPP5, SELENOW, DSTN, CDK20, GALNT6, SDCBP, NUP62CL, AKR1B10, KRT18, CEP290, KCNJ18, C2CD2L, ECM1, MGST3, STXBP1, GHDC, ALS2, EHBP1L1,
PFKFB4, PSME4, HOXB13, SERPIND1, CCDC71, PLAT, CORO1A, UBA3, SEZ6L2, HLTF, IFT22, ACSM6, ATP6V1C1, MICU1, ZNRD2, ANXA2, DNAJC1, FAM120B, TBC1D19, DIAPH3, ADAM19, TTLL10, ANKRD40, DPYSL2, CXADR,
RND2, WDR31, RMDN1, RAB3IP, SLC2A13, OCEL1, ANKIB1, ENPP1, CPNE4, OPTN, POLG2, STK24, WASF1, ITFG1, PHF6, IFI27L2, KIDINS220, NHERF1, PMM1, KLHL32, FSCN1, SOCS4, KCNMB4, HSPA5, NPTN,
TBCCD1, CALB2, CYP51A1, SBDS, UBC, NAPG, CPM, ATP6V0A2, MAPKAPK2, ACSL5, CLIC3, GATAD2B, ABCD3, TTYH1, XPR1, VPS39, BOC, VIPAS39, SLC45A1, GDPD3, CRB3, MNAT1, ENO2, NOSIP, DGKD,
ASB2, MYEOV, NOMO1, TMEM187, MEAK7, DDX24, USP4, HSPA12A, GDF15, TSPAN9, GKAP1, SRP54, UBE4A, CALCOCO2, FLAD1, ACAA2, AKR7A2, TCN2, CERCAM, ASMTL, TRIM36, APOBEC3B, CPT1A, RHEBL1, ANKEF1,
NOMO3, SGPP1, CTSL, LRP11, RAD23A, LTBP1, TCTN2, CRK, MXRA7, FNBP1, TDRD7, SERPINB9, TGM2, NUDT22, SLC30A3, LAMA4, AHCYL1, MAN1B1, TM9SF2, HID1, CENPS-CORT, PPT2, RAC2, STYXL1, LGALS1,
TTLL7, SELENOK, MED8, RAB5IF, CDC40, SLAMF7, MC1R, TNS4, CNGB1, WFS1, SLC1A4, CD274, SNX2, MUSK, TNRC6B, MORF4L1, KDM1B, STRIP2, TRIM3, EDEM3, CYP2U1, MKNK2, RHBDD2, LONP1, CPPED1,
TECPR1, PEX12, STX7, COX17, KCTD17, TMC6, OSCP1, TBC1D10A, SYN2, SLC38A3, ATP6V1E1, SLC46A3, NDNF, ANO10, PIK3C2B, CLBA1, RBPMS2, FCER2, CPLX1, LEMD3, HS1BP3, BSCL2, TAC4, CXCR6, ANGPTL4,
MOSPD1, IFT27, SPA17, LMNB2, ZKSCAN2, TBC1D16, PAIP2B, ANAPC4, ABLIM3, C2orf68, POLD4, CNTN1, OCIAD2, CRYBA4, RAET1G, BIN3, APLP2, DRC9, LIFR, MAP2K5, TCF7, RARS1, EIF4E3, MSN, FBXL2,
TMEM14A, CRAT, ZDHHC6, PSMB9, SLC4A8, PTMS, SIDT2, SPAG4, ORC4, GOSR2, TNFSF9, YIPF3, WNT9A, PRKD2, IFT88, WARS1, BSDC1, OR51B5, SLC36A1, ATP6V1D, CCDC126, SEC22B, GRB2, SFTPA2, PPP3CA,
SCN9A, AK8, CYP2R1, ARID3B, PPP2R5B, NOA1, TUBA1A, TANC2, ETV5, EFNA4, B3GALT1, CDPF1, SLC9A7, STK4, MYBL1, ATP8A1, TBCEL, DPYD, DHCR24, EBF2, ABCD1, TTC1, ABCA5, UGT8, RAB1A,
DPF3, DUSP18, PPP1R10, HBEGF, KIF21B, SYNRG, SESN3, DHTKD1, SLC50A1, MXI1, UBE3C, LPCAT2, MICB, KCTD16, PRKCG, NEDD4L, SAP18, PSMD2, IFT56, LGR4, SCGB1D1, ATP8B3, LDHD, SUN1, C22orf23,
HPSE, PITPNC1, PCYT1A, ETFBKMT, CAB39, CORO2A, SH2B3, TTLL6, ATG5, SPMAP2L, NQO2, NPC1, ATP7B, SERPINE1, MAN1C1, CCDC68, RNF223, PLEKHA6, DERL1, SGTB, DDIT4L, MYH14, PPP3CB, CNRIP1, CDC23,
TLL2, SH3BGRL, TPGS2, PTPN1, METTL23, SULT1A1, OSTM1, TOX4, C1orf210, ITGA2, LRRC1, SERPINB1, TRIQK, ADCK2, STMN2, FLNA, PADI3, DGAT1, IER3, PITX3, PDE2A, CFAP184, CARMIL1, FIG4, ULBP3,
SAMHD1, RNF139, JUP, TARS2, TMEM151A, STYX, SDR16C5, FBXO2, TFDP2, CNGA1, DPP4, TMED4, PDK2, CERK, ABHD3, TMEM63C, CELA2B, CPT2, EAF1, STAT3, MRPS23, SERPINB5, FBXO36, WIPI1, RAD23B,
NGFR, ZGPAT, TTC9, NAP1L5, GRK5, BBOF1, SORT1, CLTCL1, MAPK3, RPL26L1, OPN3, AFTPH, EZR, MLLT3, ASB6, ABTB3, ZHX1, DLGAP4, LMBR1L, KRTAP11-1, RAB7A, PLAG1, HEXIM2, ACHE, GAPDH,
ARL6IP6, BBS9, GDAP2, KIAA1191, DHX40, HSD17B7, SLC25A23, HMG20B, CFAP20DC, SHKBP1, ITGA3, RTF2, AP1B1, PXMP4, PPP1R14C, MPV17, RHOU, MLF2, SQOR, FKBP1A, ANKRA2, S100A14, MANF, C6orf62, RALGAPA2,
LMBR1, CLDN4, PTCD2, TBXA2R, ANKRD36C, LAMP2, NUDCD3, SLC35A3, TMEM229B, PSMD3, MARCHF2, GDPD5, NKD1, CCP110, RNF216, SPAM1, CADM4, SEC22C, RCAN2, IFTAP, ITM2C, FTL, CEND1, ACSL3, RAB5C,
CRIPT, GABARAPL2, ST6GALNAC3, THNSL1, LAPTM5, SELENOP, TTC8, GPR173, SAMD4B, IFT20, SULT1A3, RUMY1, STRBP, PCSK5, CFAP161, OLFML2A, MGAT4A, CASZ1, HAGH, GSTM4, BLVRA, MINPP1, CCM2, CAMK2G, POPDC3,
DLX4, PLEKHD1, INTS4, SPICE1, TMEM205, NDUFS5, YME1L1, ACACB, MINDY3, CACNA1G, ELOVL5, PREX1, DOCK4, CYRIA, GNAZ, INPP5F, CRIP2, MARCHF3, PALM3, WDR19, DIABLO, ADAM9, BCKDHA, WDR47, TJP3,
STX5, PCBP2, SLC38A9, MEOX1, CCNG2, RTF1, PPP2R2C, RTN3, KLHL5, RAB3D, TPRG1L, PLCD1, IFT57, LIPE, RECK, CERS6, PHC2, LAMP3, COG2, SEC61A2, RMC1, FLYWCH2, CTSV, CTIF, ARL6,
ZNF365, BCL2L12, USB1, CORO1B, GGT7, SYNE3, MACO1, S1PR5, TLCD4, KIF3C, ARL3, AGTPBP1, PIGS, WBP2, TNKS, CDK5, WRAP53, NAGA, RIC1, GLRX, APLP1, NDUFV3, EXT2, R3HDM1, FZR1,
ZER1, NDFIP2, MYO6, A4GALT, LAMC2, VTA1, MATCAP2, SNAI3, PLEC, RNF4, CCNI, TESK1, DNAJC3, BLZF1, RNASEH2A, UROS, KICS2, SNAP29, GNGT2, ACOT11, WASHC4, AREL1, IGBP1, TBC1D22B, SRGAP2,
EPG5, ATP2C2, OAT, TMEM61, ACO2, CCDC43, SYP, PINK1, MOK, RTN4RL2, CSNK1A1, MFSD11, GPR155, TCP11L2, TOR1B, AP2A2, LYST, RAB23, COQ10B, WDR54, FAM131A, GJA1, ATG4A, CARD19, AIDA,
ELMO2, NT5E, BMP6, CIB1, PPM1N, IDS, ZCCHC24, VAT1, TC2N, FAM114A2, DIPK1A, LYPD6, SLC9A1, POTEF, TMX4, MOCS2, PDZD7, FUCA1, OSBPL2, TIPE1, MSRB1, CRABP2, TTC21A, APBB1, SMIM29,
PNRC1, MYO1F, PIGV, SNAPC2, CAPN1, CALM1, MFGE8, MICA, ALDH6A1, CLCN7, CDKL2, CIBAR2, SCN4A, DHDDS, GPR107, ZNF277, SLC67A1, USP30, MTRES1, SLC30A9, DNAI4, KIF2A, THEM5, BABAM1, POLR2L,
ST3GAL2, JAZF1, TMED7-TICAM2, EGLN3, DCLK1, EXOC1, KIAA1328, CCDC28A, MIA3, RASGRP2, MAPRE1, LRP6, CD40, BICDL1, PCSK7, MAGEA2B, PSMD12, LRP10, SYNJ2, SLC22A4, SNAP23, ANAPC11, HOMER2, CREB3L2, CRYM,
ZFAND3, TMEM92, OS9, FAN1, PNPLA8, WASF2, MPP2, OSER1, SLC39A9, ARFIP1, NXPE3, C12orf57, APH1B, P2RY2, SQSTM1, KIAA0513, IFT52, YIPF1, COL5A3, PLA2G4A, IQGAP2, SLC31A2, ARPC2, SLC10A7, GPN3,
RNFT2, GPRC5A, SLC5A1, ZMYM6, LYPD3, CUL9, MAOB, RSU1, RPS6KB2, PLK3, TMCC3, PELI2, KIFAP3, METTL9, SLC35A2, AP1G1, ABCB9, SESN1, STX3, INPP5K, NME5, ZNF821, UBB, SREBF1, MOB3C,
TRMT1L, HCN2, DNM3, ILDR1, BBS4, GOLM2, ANXA6, CLSTN3, HDGFL2, ELP4, ABHD6, TMEM87B, NT5M, ZNF213, ETNK2, KIF3A, ENTPD2, B3GNT2, CIAPIN1, APOL3, TPI1, PRICKLE1, LARGE1, RHPN2, ANG,
YPEL5, MESD, EPOR, MTX1, IDH1, RAP1GAP, GPRIN1, RTCA, TMCC2, C1orf116, SH2D3C, XTBD1, MADD, MSRB2, HIPK1, ZNF557, SLU7, GALNT12, SH3BGRL2, STUB1, NTN4, IFT25, SH3BGRL3, HYKK, HYDIN,
ARHGAP44, STAT4, CMTR1, METAP1, STAU2, GMPR2, PIP4K2A, CCNB3, LRRC49, BLTP3B, GBP2, SCPEP1, KAT2B, SPSB1, IQUB, CHMP5, CAP1, EIF2B2, PKHD1, ANXA5, CIAO1, CA2, SEL1L, PEG10, CDKL5,
GNAI2, PHF1, ADD3, DYRK3, GABRQ, CCM2L, MAPK8IP3, NUDT6, CRELD1, RNF144B, ST14, DCPH1, DIXDC1, VGF, RUMY2, ZNF185, MFSD1, IGFL1, MORN2, ETFDH, PALLD, RAB6B, IL17RC, CATSPERB, PTGES,
SLC24A1, SBF1, TINCR, FBXO33, PPP2R3A, CAPN5, CLTB, GMPR, ITGA7, AREG, GLG1, SPTSSB, NCALD, TCEA2, OMP, POLR2H, CLIP2, C1orf87, HYCC2, LIN7A, ALDH3A2, IFT43, CCDC82, CCDC69, YWHAZ,
SYNPO2, ATRAID, AURKA, ARF3, PCMT1, SSBP2, PLEKHB2, CENPH, ZDHHC12, SNX29, SOST, NDRG1, NIN, TRPM4, KLC3, H3-3B, RNF181, G6PC3, IGSF8, FKBP1B, STARD4, TOX2, ERICH2, STC1, NUDT19,
YPEL2, VPS11, PI4K2A, ABCC10, UNC45A, NEURL3, DGCR2, PLEK2, ESAM, RND1, SLC39A8, MARCHF7, CXCR1, ATG101, ADGRE5, BCL9, FAM174A, PDK4, FBXO44, MBOAT2, OSBP2, NRAS, PRPF4, FOXO4, TM7SF2,
DOK4, GOLGA8M, CRYBG2, HTR3A, SEPTIN4, MIDN, RASA3, RHOT1, ARL8B, GRHL1, ATP2C1, ADD2, VPS33B, CDK5R2, IPO13, ERLEC1, HERC4, ZCCHC12, HPS3, GM2A, PITPNM1, ABAT, AKAP6, ATG9A, FXR2,
VWA5B2, SRR, NMRK1, ITPR2, SNX25, GPR160, CTDSP2, CHUK, YIPF4, DPYSL5, PPL, TMEM9, SEMA6A, HCFC2, SYAP1, SCAMP5, CRYBG1, PXDN, ACOX2, TSPAN15, FGFR3, RIOK3, UBE2L6, PRAG1, VAPA,
PSD2, RADX, FEZF1, RAB3A, DRC10, FUT8, ADARB1, PRSS8, BMERB1, PCDH1, GLYAT, SORL1, HIP1, SUCLG1, GIPC1, DIRAS1, HEBP1, ENTPD4, TRNP1, GFY, RALGPS1, KIF20B, YWHAH, EFNA3, ZC3H10,
TIMMDC1, CD47, CCDC186, TMEM107, FAM117A, CD82, PLIN3, DUSP6, ELOVL1, STAT1, PNPLA2, RNF182, LAMB3, NEO1, CYB5R4, RELCH, LMTK2, LOXL2, PARN, MAPT, CSPG4, MAPK8IP1, CYP4F22, TUBG2, CD2AP,
CHST11, ATP1B1, PDE6D, TMEM65, TTYH3, PSAPL1, SLC25A4, KREMEN2, CD79B, NUDT18, ACSF2, DNTTIP1, LMCD1, CRLF1, ARFIP2, ZKSCAN3, RSPH3, NME9, TMEM120B, TMEM245, CTXN1, HDAC5, UBR1, SLC41A2, EPS8L1,
PSD3, STARD3NL, SNX30, MEGF9, PRDX5, WDTC1, AP3D1, FAM8A1, C9orf72, RPN2, KRT19, POLH, FBH1, SYNGR3, SLC7A8, ILK, KLHDC10, S100A11, SBNO1, ZDHHC3, GPD1L, RUNDC3B, ZNF385A, KRT78, CPT1C,
BLVRB, MAP1LC3B, PRIM1, EPHA1, KDM5C, HEXB, PKM, RBPJ, IFI6, PTEN, PCYOX1, RNF167, IARS2, DMPK, PRKCA, HPCAL4, ZCCHC17, MED31, CCN2, DBNDD1, VIM, ELF3, COASY, LIN37, SLCO3A1,
AKR1B1, ST3GAL5, ENPP4, MLF1, NRGN, ATP2A3, ALAD, TSPAN13, SRCIN1, BMF, LIPH, TPM2, SPNS2, EFCAB7, CLU, TIMM23B, CCNDBP1, CFAP74, LPCAT3, P4HA2, ATP6V0D1, C6orf89, PSMB6, CLCN3, TINAGL1,
NEK1, DNAI3, CYP4V2, TRAPPC1, EOLA2, DENND3, DAD1, FBXL18, JAK3, GLI1, CETN2, VWA5A, ATP1A3, PMAIP1, REPS2, PIGN, HSP90B1, CDH22, BORCS8, TPMT, ARHGAP26, TMEM37, ULK4, DEPTOR, AK7,
RTN4R, STK17B, TMEM144, PAPSS1, OGDH, SLC60A2, WDR24, RTBDN, NAT16, GPSM2, NRDC, CPEB4, STMN4, SCRN3, PIN4, AXL, HEY1, CMC2, EFCAB11, SEC11C, TMEM67, PTTG1IP, OR51B4, NPRL2, P4HA3,
THRA, MINDY4, TUBB4A, RIMS3, CKB, ODF2L, CAPNS1, TLN2, RAB11A, ACER3, ADIPOR1, ABCF3, MAP1B, IL23A, DLL4, GOLGA6D, LTA4H, KIAA0319, CHRNB2, STARD5, MAD2L2, BAIAP3, PRADC1, YEATS4, TDRKH,
MMGT1, ENOX1, CLN5, SOAT1, UQCC1, FNDC10, UBLCP1, ATOSB, CALCOCO1, CTSB, KRT8, STN1, FOXJ1, DAW1, FAM91A1, RRAGD, KLF9, LDLRAD1, THAP10, CD9, KIF1B, L1CAM, IFT80, XPNPEP3, CYB5R1,
LMLN, SLC30A4, KLRG2, ZMIZ2, ACADVL, HSPB8, OAF, KCNH2, PRPH2, JAML, GOLGA7B, PLPPR4, CFAP251, STOML1, DDAH2, VWA7, RPS24, ARHGEF10, TMEM63B, RB1CC1, TSPAN33, CACNA2D2, UBL4A, PLS1, SEPTIN3,
ATP6V0E2, UGGT1, CLMN, TTBK2, PABIR2, CCDC124, GRAMD1C, ITGAV, PLXNA3, TNNI3, AOC1, SPATA6, SERPINI1, CA8, EDA, MAGI3, CHMP4B, ISG15, SLC38A1, ASAP3, CCND3, IFI27L1, USP32, PRKAR2B, CBR3,
CXXC1, CFH, NEDD9, TMEM50A, UFD1, AP2A1, GADD45A, CLDN12, DDI2, ATF6, AHCYL2, ERC2, EFR3B, SHFL, GSN, TM2D3

Down-regulated or lower (1793):
AAR2, AASDHPPT, ABCC4, ABCC5, ABCE1, ABCF2, ABCF2-H2BK1, ABHD10, ABHD14B, ABHD17C, ABL1, ABLIM1, ACAD11, ACBD5, ACIN1, ACOD1, ACSF3, ACY1, ADAM21, ADAR, ADAT2, ADCY8, ADGRA3, ADGRF1, ADGRG6
